estradiol_human_MCF-7 breast cancer cells_GDS3283_ligand:43
Homo sapiens, Enrichr library Ligand Perturbations from GEO

Study: GDS3283
Set type: genes differentially expressed after treatment with a ligand
Resource: http://www.ncbi.nlm.nih.gov/geo/

Up-regulated or higher (433):
ABHD2, ADCY9, AGR3, AKR1C3, AMD1, AMMECR1, ANKRD29, ANKRD36B, AREG, ARF6, ARHGAP36, ARHGEF26, ARL13B, ARMCX1, ARMCX2, ARMCX3, ARMCX6, ASB13, ASNSD1, ASPM, ATF2, ATP13A3, B3GALNT1, BANP, BAZ1A,
BCL2L11, BMERB1, BMPER, BOLA1, BRCA2, BRIP1, C12orf60, C1orf226, C1QTNF6, C3orf70, C5AR2, C5orf24, C6orf132, C6orf141, C8orf88, CA12, CA2, CADM1, CALCR, CALHM2, CAP2, CASTOR1, CAV1, CBFA2T3, CCN5,
CCND1, CCNYL1, CDH26, CEBPB, CELSR2, CEMIP2, CEP135, CEP55, CHST8, CHSY1, CIPC, CISH, CLASP2, COL12A1, COL21A1, CPOX, CSGALNACT2, CTR9, CXCL12, CXXC5, CYP24A1, CYP4F11, DDHD1, DDX10, DDX20,
DEGS2, DEPTOR, DIRAS2, DLG5, DNAJB14, DNAJB9, DNAJC12, DOK7, DSCAM, DSN1, DUSP6, DYNLT3, EDEM3, EFCAB7, EGR1, EGR3, EHHADH, ELF1, ELOVL2, ENDOD1, ENOX1, ENTREP1, EOLA1, EPS15, FANCL,
FBXL4, FCMR, FDFT1, FGFBP2, FHL1, FHL2, FJX1, FKBP5, FLNB, FLVCR1, FNIP2, FOS, FOXC1, FOXN1, FPGT, FREM2, FRK, FSIP1, FZD7, G2E3, GAB2, GADD45B, GALNT4, GASK1B, GCLM,
GEM, GEMIN5, GJA1, GLA, GLUL, GRAMD1C, GREB1, GRHL2, H4C3, HAUS1, HEY2, HIF1A, HIPK2, HMGCR, HS3ST3A1, HS3ST3B1, HSD17B11, HSPB8, HTR1E, ID1, IER5L, IGFBP4, IGHE, IL17RB, IL20,
IL24, IL6ST, INSYN1, ISG20, ITGA2, JADE2, JAK2, KCNK6, KCTD6, KDM7A, KHDC4, KIF16B, KIF21A, KIF3A, KIT, KLF10, KLF4, KLHL24, KRT15, LINC00886, LINC01016, LINC01213, LINC01588, LNCAROD, LOC100133660,
LOC100288092, LOC100288675, LOC100289026, LOC100505731, LOC100506870, LOC100506966, LOC100510224, LOC100510377, LOC257396, LOC400768, LOC646762, LOC728730, LOC93622, LONRF1, LONRF2, LRIG1, LRRC57, LRRFIP2, LYPD1, LYRM1, MAGI1, MAML3, MANEA, MANEAL, MAP3K1,
MAP4K3, MAP4K5, MAT1A, MATCAP2, MBD4, MBOAT1, MCEE, MED13L, MGAT2, MGME1, MGP, MINDY1, MLPH, MORC2, MREG, MSMB, MTERF3, MXD1, MXI1, MYB, MYBL1, MYC, MYO16, MYOF, NAB2,
NAF1, NAV2, NBPF1, NBPF4, NCAPG, NCKAP5, NECAB1, NEMP1, NHERF1, NINL, NKAIN1, NMRK1, NOC3L, NOL8, NPY1R, NPY5R, NRIP1, NUDCD1, NXNL2, OLFM1, ONECUT2, OPN3, OTUD6B, PANK1, PARD6B,
PCDHB16, PDZK1, PELI1, PEX11A, PFKFB3, PGBD5, PGCKA1, PGLYRP2, PGR, PHF13, PHF23, PHLDA1, PISD, PITPNC1, PKDCC, PKIB, PLAT, PLEKHG1, PLEKHH1, PLOD2, PMAIP1, POC1B, PODXL, PPIF, PPIL4,
PPM1K, PPP1R3D, PRAG1, PRDM6, PREX1, PRLR, PRRG1, PRSS23, PSTPIP2, PTAR1, PTGES, PUM2, PUS1, RAB11FIP1, RAB17, RAB31, RAI14, RALGPS2, RAMP3, RANBP6, RAPGEFL1, RARA, RASGRP1, RB1CC1, RBBP8,
RBM24, RCL1, RERG, RET, RFPL1S, RFPL3S, RHOBTB1, RHOD, RHOU, RLN2, RNF150, RUBCNL, SACS, SAMD9, SATB2, SAXO6, SCNN1B, SCUBE2, SDK2, SELENOP, SEMA3C, SETX, SFR1, SFXN2, SGK1,
SGK3, SGO2, SGPP1, SHOC2, SHPRH, SIAH2, SIDT2, SINHCAF, SLC10A3, SLC19A2, SLC1A1, SLC20A1, SLC22A5, SLC24A3, SLC25A36, SLC26A2, SLC2A14, SLC35E2B, SLC37A3, SLC38A2, SLC39A10, SLC47A1, SLC4A7, SLC7A5, SLITRK4,
SLK, SLX4IP, SMAD7, SMCO3, SMOX, SMTNL2, SNAPC1, SNHG5, SNX24, SOX3, SPATA2L, SPIN1, SPOCD1, STK17A, SUV39H2, SVIL, SYBU, SYNE3, SYTL4, SYTL5, TAF13, TANK, TBCCD1, TENM4, TENT5C,
TET2, TGIF2, THBS1, THOC5, THSD4, TIAM1, TIFA, TIPARP, TLR5, TMA16, TMED8, TMEM120B, TMEM164, TMEM170B, TMEM243, TMEM64, TMPRSS3, TOP2A, TPBG, TRANK1, TRMT11, TRMT1L, TSEN2, TSPYL5, TST,
TTI1, TUBBP5, UBE2T, UBE4B, UGCG, UGDH, UGT2B15, UGT2B17, UHRF2, ULK1, ULK3, UNC119, USP31, UST, VEGFA, VEZF1, VPS37A, VXN, WDR12, WDR75, WFS1, WHRN, WIPF1, WSB1, WWC1,
ZBTB11, ZBTB41, ZFYVE21, ZNF185, ZNF260, ZNF703, ZNF711, ZSWIM6

Down-regulated or lower (167):
ABCG1, ACSL3, ADAM2, ALYREF, ANP32A, ARHGDIA, ARL4A, ASB9, ATAD3B, ATP2B1-AS1, BCAS3, BDKRB2, BIK, BLNK, BMF, BMP4, BMP7, BTBD2, BTG2, C8G, CALR, CAMK2N1, CCDC83, CCR1, CDC25B,
CDK2, CDKN2B, CENPB, CERK, CGN, CLIP4, CLMN, CORO2A, CPEB4, CRYBG1, CYP1A1, CYP1B1, DBN1, DBNDD1, DDIT4, DDX5, DRD1, EFNA1, EGLN3, EIF4G1, ELF3, ELF5, ENO2, EPB41L5, EPHA4,
ERC2, FAM107B, FFAR2, FGF13, FLJ22184, FUT8-AS1, GADD45A, GALNT6, GATA3-AS1, GHR, GLTP, GNAI2, GRB14, GRB7, GRHL3, GUSBP3, HHEX, HID1, HILPDA, IGFBP3, JAG2, KCNJ3, KCNN4, KITLG, KLC2,
KLHL13, KMO, LAD1, LIMA1, LINC00494, LMTK3, LOC100288617, LOC100505497, LOC100506847, LOC653602, LRIG3, MB21D2, N4BP3, NBEA, NCEH1, NEAT1, NHSL3, NOTCH3, NTN4, NXN, OAS1, OTULINL, PARP9, PCDH8, PIGA,
PKP2, PLEC, PLPP2, PPL, PRR5-ARHGAP8, PRRT2, PRSS8, PSD3, PSPH, PTGER2, PXN, RAB26, RAB27B, RAB3D, RASA4, RASD1, RASL11B, REL, RIPK4, RND1, RND3, RNF208, RNF43, RUNDC3B, S1PR3,
SACK1A, SACK1B, SALL4, SCAMP4, SCG5, SEMA3F, SESN1, SETP4, SFXN1, SGCG, SGPP2, SLC12A2, SLC25A10, SLITRK6, SMIM5, SNAP25, SOCS2, SOX11, SOX2, SOX9, SRSF5, ST3GAL1, ST8SIA4, STEAP3, STIP1,
TARP, TCF7L1, TFPI, TMEM150C, TMTC2, TNFRSF11B, TNFSF10, TNS3, TP53INP2, TRERF1, TRIB2, TUFT1, UAP1L1, VAMP2, VASP, ZFAND3, ZNF750
